Gene list: BRD-K26838195_AST1306_HA1E_24_h_3.33_um
Species: Homo sapiens
Database: Harmonizome dataset LINCS L1000 CMAP Signatures of Differentially Expressed Genes for Small Molecules
Set type: small molecule perturbation
Association: gene-small molecule associations by differential expression of gene following small molecule perturbation
Measurement: gene expression by L1000 assay

Increased expression (35):
- 1060P11.3
- A2M (alpha-2-macroglobulin)
- CD55 (CD55 molecule (Cromer blood group))
- CDH11 (cadherin 11)
- CFB (complement factor B)
- COL11A1 (collagen type XI alpha 1 chain)
- COL3A1 (collagen type III alpha 1 chain)
- COL4A5 (collagen type IV alpha 5 chain)
- COL5A2 (collagen type V alpha 2 chain)
- CREG1 (cellular repressor of E1A stimulated genes 1)
- CRELD2 (CRELD disulfide isomerase 2)
- CXCL14 (C-X-C motif chemokine ligand 14)
- EDNRA (endothelin receptor type A)
- FBLN1 (fibulin 1)
- GABBR1 (gamma-aminobutyric acid type B receptor subunit 1)
- H1-10 (H1.10 linker histone)
- HDAC1 (histone deacetylase 1)
- ID1 (inhibitor of DNA binding 1)
- IFITM1 (interferon induced transmembrane protein 1)
- KLF10 (KLF transcription factor 10)
- KRT17 (keratin 17)
- NBL1 (NBL1, DAN family BMP antagonist)
- NELL2 (neural EGFL like 2)
- NIBAN1 (niban apoptosis regulator 1)
- NMRK1 (nicotinamide riboside kinase 1)
- PCOLCE (procollagen C-endopeptidase enhancer)
- PPP3CA (protein phosphatase 3 catalytic subunit alpha)
- PRKAR2B (protein kinase cAMP-dependent type II regulatory subunit beta)
- SERPINA3 (serpin family A member 3)
- SHC1 (SHC adaptor protein 1)
- TATDN2 (TatD DNase domain containing 2)
- TMSB15A (thymosin beta 15A)
- TMT1A (thiol methyltransferase 1A)
- TPSAB1 (tryptase alpha/beta 1)
- WNT5A (Wnt family member 5A)

Decreased expression (24):
FOLR1 DMXL2 KANK1 N4BP2L2 CTSG HLX HOXB2 CA12 CREB1 RIOX2 HDDC2 KRT7 MFAP5 EIF5 FABP4 CD9 RRP12 ALDH1A3 CYBB SNAPC1 EIF4G1 MOK ATF5 IGFBP2
